Sodium Orthovanadate-83 mg/kg in CMC-Rat-Kidney-1d
Rattus norvegicus, Enrichr library DrugMatrix

Set type: genes differentially expressed in rat or human cells and tissues after a compound
Resource: https://ntp.niehs.nih.gov/drugmatrix/

Up-regulated or higher (270):
Aadat, Abcb6, Acaa2, Acadl, Acox1, Acsl3, Acy1, Ahcy, Akap4, Alad, Ankib1, Ankrd46, Anpep, Ap2m1, Apoe, Atp13a1, Atp1b1, Atp2b1, Atp5mc1, Atp5mf, Atrnl1, Bag3, Btbd2, Btf3, C13h1orf115,
C17h6orf62-ps1, C5h1orf210, Cbs, Ccn2, Cd74, Cdc50a, Cdipt, Ces1c, Cfl1, Chchd3, Chd1l, Chdh, Cisd1, Cisd3, Clk4, Clp1, Cltrn, Cnn3, Coa5, Col6a1, Col6a3, Comt, Cops4, Cox5a, Cox7b,
Cpd, Cpeb4, Crat, Cryz, Csad, Ctdsp1, Cubn, Cul3, Cx3cl1, Cxcl12, Cyp2e1, Dao, Dcn, Decr1, Depp1, Diaph1, Dlc1, Dnpep, Dock8, Dstn, Dusp11, Dusp3, Dyrk2, Eci3, Eif5,
Enpep, Entpd4, Epcam, Ephx2, Ethe1, Etnk1, Ezr, F3, Fam120a, Fbh1, Fgf9, Fibp, Fmo3, Fth1, Fxyd2, Gadd45a, Gal, Galnt11, Gdi2, Ggh, Gldc, Glul, Gpx3, Grhpr, Gsta2,
Gstm1, Gsta3, Gstt3, Haao, Hadh, Hadhb, Hao2, Hdip1, Herpud1, Hif1a, Hnrnpm, Hspa5, Hspa8, Htra1, Ifngr1, Igfbp3, Igfbp5, Il33, Ip6k1, Ipmk, Irak1, Irf2bpl, Ivns1abp, Jtb, Kgd4, Khk,
Klf9, Lamp1, Lmcd1, LOC100125365, LOC103690178, LOC682217, Lrp2, Lrpprc, Mgll, Mgp, Mgst1, Mif, Minpp1, Mmp9, Mpp1, Mrps9, Msl2, Msrb1, Mtarc2, Mxd4, Myh9, Ncoa1, Ndel1, Ndufs2, Ndufs7,
Nedd4, Nedd4l, Nf1, Nfib, Nherf1, Nit2, Nme2, Nomo1, Nop53, Nr1h2, Nr1h4, Nr2f2, Nrep, Ntmt1, Orc4, Osgin1, Palm2akap2, Pbld1, Pck1, Pdia3, Pdk2, Per1, Pex13, Pgcka1, Pgk1,
Pgm2, Pitpnb, Pkp4, Plcg1, Pmpca, Pnpla2, Ppp1cc, Prdx2, Prodh2, Prss8, Psmd11, Psmd2, Ptcd3, Pts, Pxmp4, Pyroxd2, Rab6a, Rap1gap, Rb1, Rbm39, Rbp1, Rbpms2, Ren, Resf1, RGD1564906,
Rin2, Ripk4, Rpl10, Rpl12, Rpl23, Rpl32, Rps17, Rps3a, Rps8, Rrbp1, S100a16, Sat2, Scoc, Sec31a, Sema6d, Sephs2, Sertad1, Slc13a2, Slc19a1, Slc22a1, Slc22a12, Slc22a2, Slc25a10, Slc25a25, Slc25a36,
Slc38a2, Slc39a8, Slco1a1, Sod1, Sod2, Son, Spats2, Sptbn1, Srsf5, Stt3b, Sypl1, Tarbp2, Tbca, Tcea3, Tceal9, Tgoln2, Thada, Thnsl2, Tln1, Tmed2, Tmed7, Tmem252, Tmem51, Tmlhe, Tns1,
Tob2, Tpcn1, Tpt1, Trak1, Trappc2l, Tsc22d1, Tsc22d3, Tst, Uap1l1, Ugdh, UGT1A6, Umod, Uqcrc2, Vim, Vps25, Xylb, Zeb1, Zfp354a, Zfp36l2

Down-regulated or lower (330):
Adhfe1, Plod2, Pkig, Cdkn2c, Rps10, Ndufv2, Col4a5, Gtf2h5, RGD1565157, Lamtor4, Micos10, Akr7a3, Rpl35a, Canx, G0s2, Bckdhb, Auh, Glyatl2, Os9, Maf, Ndufb11, Acss2, Wfdc2, Rpsa, Rab5if,
Pccb, Psmb2, Isyna1, Perp, Uba2, Echs1, Hcfc1r1, Chpt1, Erp29, Tpm2, Tfrc, Slc3a1, Acadm, C13h1orf116, Zfx, Ctbp1, Pxmp2, Pfdn1, Anp32e, Mpc1, Vamp2, Fam89b, Ndufb10, Timcc, C10h5orf15,
Rps11, Defb1, Tff3, Shisa5, Hbs1l, Btbd1, Rsad2, Cox14, Hnrnpk, Ybx3, Zfp330, G6pc1, Hexa, Clic4, Vdac2, Tmem183a, Bmal1, Nap1l4, Atp5mc2, Manba, LOC100910973, Nptxr, Tor1b, Timm8a1, Guk1,
Txn1, Ldha, Msmo1, Cxxc5, Pgam1, Atp5f1a, Gclc, Grpel1, Lyz2, Rab11fip3, Cox19, Skap2, Papss1, Stx18, Sparc, Mgat3, Pnp, Mrps18b, Dcxr, Stard7, Popdc2, Mesd, Mrps7, Gnptg, Klc1,
Me1, Amfr, Atp5po, Cdk19, Cstb, Dnajc9, Tnfsf13, Tsen34, Dph3, S100a4, Mrpl41, Gpha2, Ccni, Snw1, Stmp1, Slc25a45, Pcbp1, Bckdk, Mrpl28, Lyplal1, Tmem147, Snrpb, Eif4e2, S100a1, Hsbp1,
Apcs, Nat8f3, Alas2, Kmo, Lypla1, Ndufaf8, Map4k3, Nme1, Lamtor1, Adam15, Selenow, Cryab, Glod5, Ibsp, Atp6v0e2, Bsg, Lrpap1, Sdhb, Odc1, Cops9, Tnc, Retsat, Pgrmc1, Cyb5a, Sert1,
Cdh1, Clybl, Sc5d, Cyp51, Baat, Clta, Tmem256, Atp5f1c, Atp6v1a, Ppp2ca, Pecr, Pole4, Mrps16, Cd48, Kdelr1, Trim28, Vps51, Pklr, Igfbp2, Rpl10a, Bud31, Ddc, Slc2a5, Cdc42, Slc16a1,
Prc1, Lsr, Kcna2, Lig1, Map2k1, Folr1, Calm3, Tagln, Dusp7, Faap24, Calb1, LOC302085, Snx3, Wdr83os, Rock2, Mrps5, Ube2f, Phpt1, Gucy1b2, Timm21, Pmvk, Snx2, Banf1, Slc7a9, Clcnka,
Samm50, Fads1, Psmb3, Tacr1, Rrp7a, Atp6v1c1, Wls, Aspa, Pah, Clpx, Ran, Pdcd6, Inhbe, Adi1, Adss2, Napa, Tmem97, Ppp2cb, Cycs, Timm17a, Scn4a, Aldh6a1, Unc50, Copz1, Sub1,
Nlgn2, Sumo3, Rhoa, Hmga2, Mrpl17, Adora3, Tmem14c, Cotl1, Sdf2l1, Irf7, Tomm20, Anapc15, Psmb4, Snrnp27, Pc, Tmem50b, Tprg1l, Gnb1, Arf4, Atp5f1d, Hnrnpf, Ndrg1, Rps19, Mrps25, Cwc27,
Tmpo, Spp2, Rraga, Slc31a2, Prxl2b, Pnrc1, Adh1c, Tram1, Aifm1, Ybx1, Capn15, Rpl29, Itm2c, Prph, Selenof, Spp1, Stmn1, Tspan3, Ivd, Id2, Tubb4b, Immt, Akr1b1, Hmgn1, Gabarap,
Gpbp1, Mdh1, Lage3, Npc2, Tln2, Psph, Slc6a8, Rybp, Sult1c2a, Pabir1, Psma1, Plau, Cib1, Tubb5, Sostdc1, G6pd, Nupr1, Rps6, Gatm, Ddx27, Acd, Glmp, Sec11a, Bpgm, Pttg1ip,
Mrpl53, Usp5, Nedd8, Smad4, Gstp1, Tpm4, Apoo, Zfand6, Zfp36l1, Hrg, Insig2, Irf9, Slc25a3, Hspe1, Ndufa5, Rbm8a, Ninj1, Cd63, Mrfap1, Chst10, Pgap6, Mrpl16, RT1-Da, Tm9sf2, Sdcbp,
Cs, Ldhb, Smim14, Hibadh, Cnpy3
